# CPC006 SW620 6H-manumycin a-9.08

Organism: Homo sapiens
Source: Enrichr library LINCS L1000 Chem Pert
Set type: genes differentially expressed after treatment with a drug or compound
Resource: https://clue.io/

Up-regulated or higher (49):
ADH5, ALDH18A1, APBA1, ATP11A, BCL7C, BMP10, BMP15, C11orf71, C1orf35, C6orf62, CACNB2, CCDC59, CCND2, CD44, CLDN15, CLEC16A, DMAC2, DNAJC9, DR1, DYSF, EI24, ESR1, GULP1, H2AC11, HEATR1,
HLF, HLTF, HNF4G, IL17RC, KAT7, KHDRBS3, MELK, NOX4, PHGDH, POLR1HASP, PRCP, PRY, PTK2B, UTP14A, ZNF839, ZNF84, ZNF93, ZNHIT1, ZNRF4, ZP2, ZPBP, ZRSR2, ZZEF1, ZZZ3

Down-regulated or lower (28):
ALPK1, BPIFA1, CDKN2A, CNPPD1, CNTFR, DNAJC12, DNMT1, ERP44, FOS, ITIH4, NPHS1, NPHS2, OSER1, PAK6, PAPPA2, PIGF, TBP, ZNF783, ZNHIT2, ZNHIT6, ZSCAN18, ZSCAN2, ZSCAN5A, ZSWIM1, ZWILCH,
ZWINT, ZXDB, ZXDC
